# LJP005 SKBR3 3H-TWS-119-10

Organism: Homo sapiens
Source: Enrichr library LINCS L1000 Chem Pert
Set type: genes differentially expressed after treatment with a drug or compound
Resource: https://clue.io/

Up-regulated or higher (28):
ADA2, AKAP8L, AQP3, ATP6AP1, BST2, CFB, CLCA4, CNDP2, H2BC5, HERC5, IFI27, IFI6, IFIT1, IFIT3, IFITM1, ISG15, LAMP2, LGALS3BP, MBOAT7, NPRL2, PRCP, RSAD2, SERPINB3, SMC1A, TNNT1,
TSPAN1, XIST, ZDHHC11

Down-regulated or lower (41):
- LTF (lactotransferrin)
- ID2 (inhibitor of DNA binding 2)
- SNAP25 (synaptosome associated protein 25)
- PRKCH (protein kinase C eta)
- NR4A3 (nuclear receptor subfamily 4 group A member 3)
- NRIP1 (nuclear receptor interacting protein 1)
- CD44 (CD44 molecule (IN blood group))
- IER3 (immediate early response 3)
- AKAP12 (A-kinase anchoring protein 12)
- MMP9 (matrix metallopeptidase 9)
- FHL2 (four and a half LIM domains 2)
- SPP1 (secreted phosphoprotein 1)
- CD55 (CD55 molecule (Cromer blood group))
- TIPARP (TCDD inducible poly(ADP-ribose) polymerase)
- EPB41L4B (erythrocyte membrane protein band 4.1 like 4B)
- XYLT1 (xylosyltransferase 1)
- BEX1 (brain expressed X-linked 1)
- GBP2 (guanylate binding protein 2)
- CD24 (CD24 molecule)
- PEG10 (paternally expressed 10)
- LPL (lipoprotein lipase)
- LYZ (lysozyme)
- MGP (matrix Gla protein)
- ZDHHC6 (zDHHC palmitoyltransferase 6)
- CCN2 (cellular communication network factor 2)
- CYP1B1 (cytochrome P450 family 1 subfamily B member 1)
- DCN (decorin)
- OLFM4 (olfactomedin 4)
- SCNN1A (sodium channel epithelial 1 subunit alpha)
- MAFF (MAF bZIP transcription factor F)
- PLAAT3 (phospholipase A and acyltransferase 3)
- DENND2D (DENN domain containing 2D)
- ASPH (aspartate beta-hydroxylase)
- TLE1 (TLE family member 1, transcriptional corepressor)
- KLF4 (KLF transcription factor 4)
- NR4A2 (nuclear receptor subfamily 4 group A member 2)
- ID1 (inhibitor of DNA binding 1)
- JUNB (JunB proto-oncogene, AP-1 transcription factor subunit)
- CCL2 (C-C motif chemokine ligand 2)
- TGFBR2 (transforming growth factor beta receptor 2)
- BTG1 (BTG anti-proliferation factor 1)
